Organism: Homo sapiens
Source: Harmonizome dataset LINCS L1000 CMAP Signatures of Differentially Expressed Genes for Small Molecules
Set type: small molecule perturbation
Association: gene-small molecule associations by differential expression of gene following small molecule perturbation
Measurement: gene expression by L1000 assay

Increased expression (52):
ZNF185, SLC1A1, FYN, QPCT, FADS1, LMO2, BAG3, NPC2, TM4SF1, PTP4A2, OPN3, ARL6IP5, MLLT11, KDELR3, TFPI, RBM47, RARRES1, CXCL5, PGM1, FOXO4, TGM2, TBC1D4, IMPA2, STXBP1, RPL37A,
STK26, RPS11, MAGED1, PLAC8, 1060P11.3, PALLD, PTGDS, AKR1B1, RDH11, PLS1, METRN, CCND3, GNG12, NRIP1, CPVL, HEBP1, BLVRA, HSPA1A, TNFSF10, TRAM1, ATP1B3, SNAP23, GLRX, CHPT1, CYP1B1,
MLF1, VAT1

Decreased expression (21):
- ATF5 (activating transcription factor 5)
- AUTS2 (activator of transcription and developmental regulator AUTS2)
- CPA3 (carboxypeptidase A3)
- CPE (carboxypeptidase E)
- CXCL11 (C-X-C motif chemokine ligand 11)
- CYP4B1 (cytochrome P450 family 4 subfamily B member 1)
- EIF5 (eukaryotic translation initiation factor 5)
- FBXO21 (F-box protein 21)
- FOSL1 (FOS like 1, AP-1 transcription factor subunit)
- FST (follistatin)
- GZMB (granzyme B)
- HP (haptoglobin)
- LAMA4 (laminin subunit alpha 4)
- LOC100505650
- PAFAH1B1 (platelet activating factor acetylhydrolase 1b regulatory subunit 1)
- PCK1 (phosphoenolpyruvate carboxykinase 1)
- PPP1R13B (protein phosphatase 1 regulatory subunit 13B)
- RPL10 (ribosomal protein L10)
- SCGB2A1 (secretoglobin family 2A member 1)
- SPARCL1 (SPARC like 1)
- YWHAE (tyrosine 3-monooxygenase/tryptophan 5-monooxygenase activation protein epsilon)

Gene set: BRD-K58247702_NCGC00183913-01_HT29_6.0_h_10.0_um
